Set: VDAC1
Organism: Homo sapiens
Source: Harmonizome dataset CM4AI KOLF21J CRISPRi Gene Perturbation Atlas
Set type: gene perturbation
Association: gene-gene perturbation associations by differential expression of gene A following perturbation of gene B
Measurement: gene expression by RNA-seq
voltage-dependent anion channel 1. This gene encodes a voltage-dependent anion channel protein that is a major component of the outer mitochondrial membrane. The encoded protein facilitates the exchange of metabolites and ions across the outer mitochondrial membrane and may regulate mitochondrial functions. This protein also forms channels in the plasma membrane and may be involved in transmembrane electron transport. Alternate splicing results in multiple transcript variants. Multiple pseudogenes of this gene are found on chromosomes 1, 2 3, 6, 9, 12, X and Y.[provided by RefSeq, Sep 2010] (NCBI Entrez Gene Database, 7416)

Increased expression (304):
LIPJ, HES3, TNNT3, SERPINE1, TCHH, TM4SF20, AFM, DUSP15, WT1, UCP3, SLC22A13, NEU4, TNIP3, HGD, PDIA2, AKR1C2, FPR1, MCEMP1, COX4I2, UPK3A, ENPP3, ABCC3, DNAJC5G, SLC6A3, UCN,
SLC5A2, RSPH6A, NANOS3, UNC45B, STRA8, TNFSF4, KCNU1, FAM9B, OR6J1, NR4A2, RAMP3, NPY, DDX53, CCDC83, SOST, TWIST1, SPDEF, GRP, TMC2, CPLX1, BIRC3, GUCY2D, MUC1, SMIM5, RLN3,
DLX4, COL15A1, LBX2, ACOT12, LGALS4, MRC1, GALR3, IGFN1, ACKR5, OTOS, RAG1, UNC93A, FDXACB1, CXCL13, FOXN4, HR, PROZ, PIRT, C10orf53, XKR3, REP15, GPAT3, H3-5, CALHM5, LY6S,
EXOC1L, LOC124903233, C20orf204, MINDY4B, H3C3, CIBAR2, IHO1, CLEC20A, H2BC3, VXN, SPATA46, SLC22A8, SDR16C5, UROC1, C10orf67, ANXA10, GOLGA6L4, ESM1, THPO, POLR2J2, ITK, LGALS7B, TMIE, MAP1LC3C, GGT6,
CCDC92, RPL13, TLR7, HNF1B, DLK1, ACE2, FGFBP2, STARD6, TARM1, C7orf57, SBSN, ZNF862, CCR8, C1QTNF9, CFAP45, RAB41, POU3F2, CIDEA, SLC17A8, LRRC32, HP, APOH, LY96, KCNV1, DMRTA2,
KLK9, HCAR1, IL12A, LHX2, MAEL, IBSP, CARD6, SUN3, NTN5, DMRT1, OR3A1, NT5DC4, PCDHGB1, EBF2, C2CD4B, SNX31, TRIM55, CD244, CLEC4D, WFDC6, WFDC9, CDH15, ADAM7, SHISA8, LMOD1,
PATE4, CLIC5, SLC22A24, ERICH3, CEBPE, DSC1, ADGRA1, IFITM5, CYSLTR1, SLC6A17, AKR7A3, RPL35A, CD86, NKPD1, IL33, TMPPE, RTN4RL1, KCNK13, ANKRD2, ACADL, SLC28A1, SERPINB7, IFNK, FRMPD1, ROS1,
ANGPTL3, NAT16, AQP1, DCST1, CD27, AQP10, ICAM2, OR52N4, MB, KCNJ11, OR14A2, FKBP1C, ETV3L, PCDHAC1, PSMB8, VWF, SIDT2, TNN, TGFB2, NXF1, YIPF2, XKR8, CA10, RGS7, PIMREG,
XPNPEP3, TRPV6, ZNF414, SUSD5, SIGLEC10, PRMT3, TMEM87B, ZNF37A, ZNF585A, MIF, GPSM3, GAL, NIN, ZNF28, ACOT13, OSMR, H1-0, GDF11, INTS13, SHISA9, ACMSD, ZNF852, MRAP, H2AC14, ZMAT3,
NTM, SERTAD2, WNT9A, AIF1L, SLC66A1, FCHSD1, TXNDC12, MEIS3, PBDC1, TCTN1, DIMT1, EVI2B, MSS51, COLGALT1, PSME1, IFRD2, TCOF1, LOXL1, ABCC5, GRB7, PTBP2, BPNT2, EEF1G, IGSF9B, SLC35B1,
NRDE2, CCDC93, FANCD2, GRID2, MYBL1, RNF150, SHBG, ARMCX6, DNAJC28, SMTNL1, OXTR, C2CD4C, TMEM191C, NIPSNAP3B, POLDIP2, GABRB1, INHA, BCL2L11, SCYL3, ANGPT2, TNFAIP8L2-SCNM1, ANAPC5, SMIM12, AEBP1, BLOC1S4,
VAMP1, ZNF358, BOD1, PKP4, NOVA2, INTS10, SSBP1, PIP4P1, EXOSC9, GABARAP, RPS11, TMEM219, STK17B, NUDT2, WIZ, MAPRE1, SCO2, GTPBP10, RAMP2, RPE, BANF1, COX4I1, GEM, TAFA2, LRRC37B,
MRPS17, HRC, RPS19, TRMT112

Decreased expression (159):
SPRED3, F2RL1, HHIP, PRTG, BTBD8, ACKR4, AKAP17A, CLTB, KCNH1, FLRT2, AOX1, PGF, GABBR2, TACR3, FAM222A, SCML1, VPS13D, C1QL2, MAPK11, DUSP26, SGPP2, VSTM2A, TMEM100, CLCF1, RTP1,
SPAG4, SHE, FGF4, BTBD19, GRM6, MYOT, STYK1, PADI2, NFIX, SLC22A9, DEFB131B, SMIM41, PCDHA3, OR9H1, TNFRSF18, GPR146, CCDC17, TSPAN15, SAMD5, CATSPERQ, ZC3H11C, ADRA2A, ABCC2, H3C13, C6orf163,
NPIPB9, NPPC, ESR1, SLC22A25, GABRR3, HCLS1, LIF, S1PR1, TRMO, TUBA8, LHFPL5, GTF3C3, ESS2, H4C6, ESF1, NEXN, ZNF599, CNTD1, GEMIN4, THAP10, CACNA1H, MTUS2, SFMBT1, METTL14, NKAIN2,
PLIN2, CAMK1G, EFNA1, GPATCH11, HGSNAT, TICRR, ONECUT2, BLM, TMEM87A, SLC6A15, WRNIP1, AMOTL2, APOBEC3B, SPTLC3, NPR2, RPL22L1, PPARG, SPARCL1, MYOCD, SOX6, AARS2, CHKA, ITPA, PPP2CA, KRABD3,
ZNF142, PHF20, RILP, STK31, CXCL17, PLAC8, HCFC2, C19orf84, BBOF1, ZNF557, TFCP2, TTYH3, SUSD6, CADPS2, SH3BP1, OTUD1, MAP2, CSNK1G2, PPIL3, GCSH, ARSI, DNAJC10, QKI, NUDT9, ZNF354C,
STARD3NL, BCOR, ITGAE, FAM13C, SH3GL3, GNAI1, GLYATL1, VDAC1, RNF208, CHST9, ZYG11A, MARCHF7, NHSL3, EFNA5, GNPNAT1, SNN, C2orf69, SDC4, SPDYE5, PSMF1, TXNDC16, REEP2, RALA, TMEM276, HDAC7,
TTC4, CEP97, SOWAHC, IL11RA, FKBP6, TRPM3, SPAG9, CAVIN3, SLC19A1
